Increased drug resistance in NCI-H460, M3541 (ATM inhibitor) 1.0 µM
Homo sapiens, BioGRID ORCS

KO of hit genes results in increased proliferation in the presence of the drug

Cells: NCI-H460 (Large Cell Lung Cancer Cell Line)
Setup: Drug Exposure, 19 Days, M3541 (ATM inhibitor) 1.0 µM
Phenotype: response to chemicals
Library: Brunello (human) (CRISPRn, knockout, Cas9)
Format: Pool, positive selection
Genes scored: 1176
Analysis: STARS
Hit criterion: Score.1 (STARS Score) >= 4.0
Study: Cai MY (2020), PMID 32075772

Hits (19):
- ABRAXAS1 (abraxas 1, BRCA1 A complex subunit): STARS Score 10.8
- BRCC3 (BRCA1/BRCA2-containing complex subunit 3): STARS Score 6.8
- UIMC1 (ubiquitin interaction motif containing 1): STARS Score 6.66
- ERCC6L2 (ERCC excision repair 6 like 2): STARS Score 6.44
- BABAM2 (BRISC and BRCA1 A complex member 2): STARS Score 6.1
- GTPBP10 (GTP binding protein 10): STARS Score 5.92
- BABAM1 (BRISC and BRCA1 A complex member 1): STARS Score 5.9
- CPSF7 (cleavage and polyadenylation specific factor 7): STARS Score 5.17
- AGAP4 (ArfGAP with GTPase domain, ankyrin repeat and PH domain 4): STARS Score 4.87
- DKC1 (dyskerin pseudouridine synthase 1): STARS Score 4.76
- SNRPD3 (small nuclear ribonucleoprotein D3 polypeptide): STARS Score 4.72
- ZNF674 (zinc finger protein 674): STARS Score 4.67
- DNAJC5 (DnaJ heat shock protein family (Hsp40) member C5): STARS Score 4.53
- ATAD1 (ATPase family AAA domain containing 1): STARS Score 4.38
- ADRA1D (adrenoceptor alpha 1D): STARS Score 4.21
- RBP5 (retinol binding protein 5): STARS Score 4.16
- RAB30 (RAB30, member RAS oncogene family): STARS Score 4.1
- ATM (ATM serine/threonine kinase): STARS Score 4.06
- CFAP410 (cilia and flagella associated protein 410): STARS Score 4.03
